Screen: Cell-essential genes in A2780
Species: Homo sapiens
Database: BioGRID ORCS
Description: To identify gene hits at an FDR < 0.05, ORCS estimated FDRs for the CERES Avana dataset using customized gold-standard positive and negative sets of genes. The custom positive set included genes essential in at least 90% of cell lines in both the CERES Avana dataset (PMID:29083409) and the 10 lines included in Bertomeu et al. (PMID:29038160). The custom negative set included genes essential in zero cell lines from one of the two datasets and in <=10% of the other dataset.
Cells: A2780 (Ovarian Cancer Cell Line)
Setup: Timecourse, 21 Days
Phenotype: cell proliferation
Library: Avana (CRISPRn, knockout, Cas9)
Format: Pool, negative selection
Genes scored: 17670
Analysis: CERES
Hit criterion: Score.2 (FDR) < 0.05
Study: Meyers RM (2017), PMID 29083409

Hits (2078):
PSMB3, YARS1, SNRPD1, GINS2, RAN, PSMA6, BUB3, SARS1, POLR3A, TBC1D3C, EEF2, KPNB1, LSM2, POLR2L, AIRIM, VPS25, FARSB, CHAF1B, CDC123, SS18L2, UTP15, MMS22L, ESPL1, RPS11, RPS20,
PSMD14, PHF5A, PDCD2, SRSF2, RPL12, RPL23, WDR82, RPL37, SNRNP200, DYNLRB1, UTP4, WDR43, RRM2, ANKLE2, RUVBL1, DBR1, CDC45, NCBP2, DDX49, WEE1, ATP6V1F, PDRG1, NUP43, RACK1, PSMA1,
PCNA, SNRPB, PSMD7, TRMT112, PSMA3, ETF1, TARS1, EIF2S1, SMU1, CCT3, RPP21, POLR1C, BUD31, POLR2E, SNRPF, RPL27, RPL18, DDB1, CDK7, POLR3H, PSMB5, RNGTT, MAK16, PELP1, NIP7,
PPWD1, TXNL4A, CDC27, SF3B5, SF3A1, SPC24, POP5, RPL11, CCT4, PRPF31, MAD2L2, NEDD1, MASTL, PAFAH1B1, WDR18, VCP, RFC2, DPAGT1, DONSON, DHX37, POLR2I, POLD3, KIF11, CDCA8, ATP6V1B2,
OSGEP, LRR1, CDK1, ANAPC11, XAB2, ALDOA, NELFB, LTO1, RBM22, PUF60, SAE1, RPS29, CENPW, SOD1, MYC, KARS1, PRPF8, TUBB, LUC7L3, AARS1, HNRNPK, RRM1, RFC3, TCP1, PSMB4,
RPS13, INTS11, PSMA2, TOP2A, CHMP6, ATP6V0C, CDC20, COPG1, RPL4, PRPF19, RUVBL2, LYRM4, NUDT21, POLR2B, DNAJC17, PRC1, BIRC5, POLR3B, RPL7, MCM7, CDC16, SLC39A7, POLR1A, EIF3CL, CRCP,
RPS6, ELP6, NEDD8, PSMA4, DDX56, NOL10, POLR3K, WDR77, CTCF, TBC1D3H, SRBD1, ATP2A2, RCC1, SF3B3, COPB1, SRSF7, RPL3, SF1, RPLP2, FAU, TRNT1, PLK1, GGPS1, GEMIN5, DDX55,
MARS2, SBDS, COPS6, RSL24D1, GTPBP4, RPS16, CDC23, EIF3G, EIF5, XRCC6, PFDN2, IMP4, TSR1, MIS18A, INTS9, GINS1, MARS1, MTREX, CNOT3, PCBP2, POLR2A, RPL8, SNRNP25, PSMA5, BUD23,
YKT6, POLR2J, ARL2, SF3A2, TUBGCP2, SFPQ, TXN, RPL19, XPO1, SDE2, SF3B4, UBL5, U2AF1, U2AF2, MED30, YJU2, TIMM10, CIAO1, UBTF, CHEK1, NAA50, ZPR1, GUK1, AURKB, SNRPA1,
CPSF1, TINF2, FBL, PMPCA, NARS1, ECT2, CLNS1A, PSMA7, COPS5, RBM14, ATP6V1A, SNAPC5, CARS1, USP36, ATP6V0B, HSPA9, NACA, EIF3A, GTF2A2, PRPF6, MRPL21, YARS2, BUB1B, COPB2, RPL32,
HARS1, METTL16, SPOUT1, PPP2CA, CDK9, TRRAP, TBCB, TAF1C, RPS15A, EXOSC8, CDC5L, CCNA2, DTYMK, TRAPPC3, DUT, RABGGTA, SUPT6H, EIF3I, URB1, DHX8, NOP2, INTS3, SMC2, CDC7, ELP5,
PSMC5, SNRPD2, DDX54, DTL, MED8, RPL14, NOL6, MCM5, MTBP, CCT2, TIMELESS, PRIM1, SEC13, ACTL6A, RPA1, PRELID1, TAF6, NUP85, CLP1, QARS1, CPSF4, CIAO3, RPL10A, RPL9, POLE2,
PMPCB, RAE1, PWP2, UTP20, POLE, NCAPD3, DYNC1H1, PRMT5, EIF2B3, THAP1, XRN2, LONP1, NCAPG, RNPC3, TUBG1, RABGGTB, DDX41, NOP58, SNRPE, ROMO1, RPL24, RRP12, ISY1, TRAIP, CHMP2A,
EIF1AD, CENPN, EXOSC4, WDR74, ERH, TONSL, MCM2, HAUS1, RPL27A, GPN2, FNTB, COPA, WDR55, HYOU1, TTC27, BRF2, RACGAP1, ARMC7, LSM7, TANGO6, RPA3, SNAPC1, ELOB, CDIPT, GSPT1,
NOP56, USP5, SRSF3, NSF, PRMT1, SNRPC, TRIAP1, RRS1, NOP9, RPAIN, SNU13, RTCB, PRPF38A, CDC40, PPP4C, GRB2, DHDDS, WDR75, POLR2D, RMP64, EIF4A1, SNW1, NMD3, NOL9, PPA1,
NOC3L, EIF3B, RPLP0, ALG11, NFS1, ELP3, SAP30BP, URM1, ORC6, WARS1, SLU7, MDN1, ACTR6, MED11, NUP93, DDX47, RPS17, ZMAT2, NOB1, RPL31, ISCU, MTOR, MCM4, PSMB2, PSMG4,
CWC22, GPN1, PRPF38B, RPS25, UBE2M, FOXD4, TRAPPC1, GTF2B, INTS1, CIAO2B, RPS3, CSTF1, PSMD4, RPF2, UBA2, TAMM41, GAPDH, ZMAT5, SYS1, CAPZB, HDAC3, RPP40, VARS1, CDAN1, ATP6V1G1,
EXOSC6, ELL, CENATAC, RPL17, PDCD11, NUS1, NIFK, TNPO3, MRPL18, DHX33, ALG2, RPN1, DHX15, DCTN5, NCBP1, NDUFS5, DARS1, RAD9A, SSRP1, AFG2B, SUPT5H, NOP10, IMP3, RAD51D, POLR3F,
EIF4A3, WDR5, RPS9, EIF3E, PRELID3B, DCLRE1B, IARS1, ZNHIT2, CHAF1A, H3C15, POLR2C, PAK1IP1, H2BC11, MMS19, PSMC3, ANAPC2, COPS3, NDOR1, WDR1, DYNC1I2, UBE2N, MIS18BP1, PSMD6, PSMD13, EXOSC2,
ZBTB11, MTPAP, EXOSC10, LSM8, GRWD1, HNRNPH1, SEC61A1, PCID2, NDC80, CKAP5, ABCE1, GARS1, CFAP298, SF3B1, RAD21, RPS27A, AURKA, RPS12, RPL35, NOC4L, NOP16, PCBP1, SRP54, EARS2, CSNK2B,
HINFP, RBM25, EIF3D, SNAPC2, PSMB6, ELP1, CRNKL1, SRP14, DPH3, PPIL4, TPX2, TUT1, ARIH1, RPL7A, MRTO4, SSU72, RPL5, SNRNP35, BYSL, HNRNPM, H2BC13, CDC6, NUF2, ATP1A1, CHMP5,
NMT1, CHD4, PDAP1, SYF2, SUPV3L1, TARDBP, SPC25, SEH1L, RPL18A, CPSF2, CENPK, FBXO5, CHERP, DAD1, NLE1, RBM8A, CDC37, CHCHD4, PHB1, SNRNP70, PSMB1, RPAP1, RPS19, WDR12, CDT1,
CNIH4, AK6, ILF3, SBNO1, GTF2E1, CYCS, PFDN6, KRR1, SNAPC3, BRIX1, PCF11, PRORP, SOD2, TBL3, RSL1D1, CYC1, PES1, NCAPH2, NPLOC4, MRPL33, GRPEL1, ARCN1, ZNF830, GPN3, RBBP5,
ALG1, NAT10, MRPS21, EXOSC5, TTI1, CTU2, MOCS3, GINS4, SNF8, MNAT1, COPS4, RPS28, PSMD3, LSM3, SAP18, KIF23, BRD4, VPS41, PAM16, PHB2, INCENP, YJU2B, ACTR8, MED4, TOMM22,
WDHD1, THOC7, XRCC3, RFT1, UPF1, GNL2, EIF2B1, MRPS23, EFTUD2, CCNH, MVK, NUTF2, NUP133, DDX42, PIK3C3, POLR2K, LETM1, RPP30, IPO11, EBNA1BP2, KRABD5, OIP5, EIF2B2, ADAT2, RPS8,
UQCRH, HSPE1, NCAPG2, RNMT, SMC3, CTDP1, COPZ1, IK, TRAPPC11, TMA16, SNRPG, MRPL43, KRI1, ACTR1A, POLR1B, RPL37A, ANAPC4, NVL, SETD1A, DDX10, CPSF3, HSPA5, RPA2, NUP205, DMAP1,
CCT5, BMS1, SRSF11, PABPN1, FDXR, RPS24, VHL, ST20-MTHFS, HAUS5, RPTOR, POLD1, CSE1L, TAF7, HEATR1, HNRNPU, IFITM2, CLTC, POLR1E, KTI12, GEMIN6, FEN1, PGS1, SASS6, NAPA, SACM1L,
SYMPK, TSPYL5, RPS5, MCM6, FCF1, DNM2, PKMYT1, SON, IARS2, MRPS16, TIMM44, RBM39, TRAPPC4, RAD51, ILF2, PFDN1, ATP5ME, CRKL, NSMCE1, PTPMT1, ATP5F1D, UBR4, RBM19, ESF1, DOHH,
KANSL3, GTF3C6, INTS4, PPP1R10, MAU2, METTL14, XPO5, H2BC4, RBMXL1, IPO9, TBCA, RFC5, TOMM40, THG1L, SHQ1, PTPN23, GNB1L, ZNHIT3, MRPL49, UFD1, CMTR1, ANKRD20A2P, RIOK1, RPL13, MRPS11,
BOP1, TEN1, DHPS, PMF1, ESS2, PPAN, MRPL10, SPRTN, POLR1H, PPP1R7, PLK4, CUL1, SCFD1, SNRNP27, WBP11, PPARGC1B, RIOK2, FARS2, JAZF1, PSMD1, SRRM1, RPS23, ALG14, GET3, GINS3,
WDR3, PAF1, HNRNPC, RPL38, ACTR2, VARS2, NAE1, RPS18, PKM, RTTN, MRPL4, KAT8, MRPL32, UTP3, RBM28, ZNF492, POLA2, TUBGCP5, CEP43, TRAPPC8, ELP2, DCTN6, TIMM13, STX5, RBM17,
PSMG2, VMA22, INTS5, DDX23, SCAP, BORA, MRPS5, ZNF574, TFAM, ATL2, SRFBP1, TAF8, PREB, RPS14, MED17, PSMG3, POLR2F, ANAPC15, TBCD, COPS8, TUBE1, CCAR1, SENP6, GTF2H4, NXF1,
NAA15, TARS2, FARSA, FERMT2, OR4F4, ERCC2, RPP14, AQR, SARS2, YRDC, PSMG1, CINP, GTF3A, POLR2G, AARS2, IPO7, UBE2I, TUBGCP4, ATR, TTC1, URI1, PWP1, COPE, DNM1L, MRPL12,
IPO13, HSD17B12, PARS2, NOP14, COA7, PSMC6, PABPC1, MFAP1, UBA3, BANF1, PI4KA, PSMD2, SNRPD3, CFLAR, RPLP1, SLC7A6OS, NUCLEOLIN, MRPL14, MRPL16, RPN2, EIF3M, MRPL39, VPS28, NSA2, CEP131,
VMA12, PPP1R8, REV3L, HARS2, CCT8, RARS1, MRPL57, SMG1, MED22, NUDC, FAM25G, EIF4G1, HJURP, MRPS6, KIN, MEPCE, TRAPPC5, LARS2, ATP5F1B, CEBPZ, ANKRD49, PPP1R2, RBBP8, H2BC14, PYM1,
TBCC, HSPD1, SNAPC4, NR2C2AP, YEATS4, NCAPD2, EIF6, LRPPRC, PPP2R1A, SMN2, SURF6, RCC1L, LTV1, RMI1, WTAP, SART3, POLD2, TEDC1, PPIE, SUPT16H, WDR24, METTL1, AQP7, TICAM2, PTCD3,
RBBP4, WDR7, SNIP1, ZNG1B, PRPF40A, ANAPC5, RANGAP1, VPS18, MPHOSPH10, PDCD5, MRPL15, GPS1, SRP72, DDOST, POLR1F, NUP62, ALG1L1P, SART1, DR1, SMG5, BANP, PSMC1, TICRR, UTP18, DDX51,
MAGOH, ZNHIT6, COG3, HIRA, RRN3, EIF4G2, AFG3L2, LSG1, PRPF4, ELAC2, MED6, EIF3H, SF3B6, AP2M1, NDUFA11, GTF2E2, POLR2H, ATP5F1E, EIF5A, MRPL53, EEF1G, RPL23A, SF3B2, TMED7, SGF29,
SEC61G, BCS1L, TPI1, RBM48, NRDE2, AGAP6, TP53RK, ADSL, RPS15, CIAPIN1, MRPL45, TOMM20, MCM3AP, POTEG, ZC3H8, H2BC6, THOC5, RPL36, VPS33A, METTL17, NSMCE3, UQCRC2, NDUFB4, TTK, RARS2,
SKIC8, EP400, ZNF468, UBE2D3, TMEM258, TTI2, MRPS35, MRPL34, RPL36AL, EPRS1, PSMB7, MSTO1, DNAJA3, TOP3A, DDX20, NSUN4, MRPS14, PNKP, RBBP6, TTF2, SNRNP40, CUL2, EEF1A1, ZBTB35, TXNRD1,
COX7C, TERF2, SMC4, MCM3, BRF1, NDUFA8, MVD, TAF2, PSMD11, GTF2H1, NOP53, TUBA1C, NRBP1, UPF2, UTP23, SKA3, MLST8, PAXBP1, DNAJC11, DDX11, CTNNBL1, POT1, CACTIN, CHORDC1, PHAX,
XRCC2, EMC7, SNUPN, NOTCH2NLA, GNL3, BRAT1, TAF5, THOC3, PTPN11, VMP1, PNPT1, MRPS27, DDX24, PYROXD1, NHP2, HSPA14, MRPL27, TAF10, EIF4E, NUP214, TXNL4B, TTC4, TELO2, NDUFB6, RTF2,
ZCRB1, GALP, POLG, NCAPH, NFYC, NDUFB3, SRSF1, GMPS, TOP1, MTG2, GBF1, LSM6, PLRG1, WDR73, HYPK, POLR3E, HSCB, GFM1, H2AX, SPDYE1, RPL26, RRP1, MYBBP1A, UBE2L3, ATP6V1E1,
NELFA, CHMP3, PRPF3, INTS7, MED18, SGO1, ZNF559, DCTN2, IFITM3, EMC3, EIF2B4, GJA3, ANAPC1, PSME1, RPL6, VIRMA, EXOSC7, LARS1, SLC35B1, DCTN3, RPL15, CCT6A, DNAAF10, MRPL38, PSMC2,
U2SURP, TBC1D3B, POLG2, VPS13D, MRPS24, POP7, MRGBP, HNRNPL, ATP5MF, NDUFS1, ZNF207, DDX27, TPT1, LSM10, UBA52, RPS3A, TIMM9, METAP2, TMED2, RCL1, MRPS12, PPIL1, RPS2, MRPS22, CRLS1,
HGS, EXOC4, NXT1, BCLAF1, HAUS6, PDCD6, LSM4, TSEN54, SRP68, NUP88, QRSL1, DPH6, OTOP1, MRPL41, TUBGCP3, TWNK, NUBP1, CMPK1, GET1, HLA-C, PPP1R11, ATP6V1C1, TRIT1, MIS12, SPCS2,
SRCAP, KDM8, PPP1R12A, INTS14, C19orf53, CHCHD1, THAP11, TSFM, HEMK2, YBX1, FASTKD5, PET117, MRPL55, CHTF8, PPY, RPE, TFB2M, CCNK, PSD4, NUCB1, SF3A3, NUP160, GRSF1, EXOC3, TSG101,
SUGP1, MRPS7, NUDT4, USP7, OSTC, METTL3, SMNDC1, RNF168, AHCTF1, GTF2A1, GFER, PLA2G10, TSEN2, EIF4B, SMG6, ATP5F1C, MRPL23, TOPBP1, NDUFS8, ECD, UQCRB, CPNE7, NDUFB9, GCN1, LCE1C,
KIF18A, NRF1, LENG8, DDX6, CDK4, TRA2B, CCNB1, TGS1, ACTR10, KRT10, SKP1, MED7, MRPS10, POLR3C, GTF3C2, RAD51C, CDCA5, MRPL2, RPAP2, SDHD, ATF4, NDUFAF3, KCMF1, ABCF1, RTRAF,
DPH1, MBTPS1, TIPIN, GEMIN7, SLC25A26, MRPL28, GOSR2, MED26, RPS7, POLRMT, SMC6, CENPT, RBAK-RBAKDN, GGTLC2, MFN2, MYO1H, PELO, WDR70, UBAP1, EFL1, WNK1, TNNT2, CSTF3, MRPL20, RPF1,
DHX16, URB2, CNOT1, 729574, SSBP1, TBP, AHCY, NUP155, PSMC4, DENR, EEFSEC, NOL7, PPP1CB, NDUFA2, DOLK, DHX36, TLN1, TAF1B, MRPL13, OR1E2, POP4, INS, CWC25, EXOSC1, UQCRC1,
XRCC5, TPRKB, CENPH, NDUFAB1, UTP11, MRPL46, MRPL36, POP1, TIMCC, UROD, MED21, STX18, MRPS25, NDUFB8, THOC1, TMSB10, USPL1, TRMT5, TUBD1, PTPA, PPIL2, CCDC86, ZFTRAF1, FTSJ3, MRE11,
EMC1, UQCRFS1, ARID3A, RGPD6, NUBP2, NDUFS2, RAC1, NKAPD1, SPDL1, OLFML3, RPL28, GEMIN4, SIN3A, EEF1B2, ZNF284, HAUS3, COX10, COX6C, NOL12, ORC5, MYBL2, CRIPTO, ISCA2, CENPA, TCOF1,
CDC73, TFIP11, CPSF6, TFB1M, AP2S1, HMGCS1, HAUS4, STRAP, GOLGA6L10, HAUS8, DIS3, ACSL3, MRPS26, MIOS, VEZT, GLRX5, ARF4, TERF1, AFG2A, FNTA, GRAMD1A, PTBP1, NAA20, ZNF816-ZNF321P, ISG20L2,
COASY, ACIN1, NDUFAF8, HMGN2, FIP1L1, RFFL, GTF2F2, ZNF335, ZC3H18, ZNF253, BUB1, NOPCHAP1, GTF2H3, MRPS34, NAPG, SPATA31A6, BRCA2, CARS2, RFC4, H2BC15, ORC3, INTS15, MCMBP, NABP2, FNBP4,
GOLGA6A, DAP3, CADM4, NDC1, PPP6C, COX17, STIL, NDUFA10, MRPL35, TEX10, AGAP5, ARFRP1, C9orf78, COQ4, MRPL54, AKIRIN2, KRTAP5-7, SUGT1, SEM1, FAM86B1, KAT5, MRPS18B, ANAPC13, STARD7, OR7A17,
SRD5A3, DNAJC8, MED9, COX5B, VPS35, LSM5, DDX18, TFDP1, KRTAP4-2, CYP2A13, NDUFB7, YEATS2, MAT2A, DICER1, KLC2, MAD2L1, NOL8, RTEL1, SLC25A3, NELFCD, WDR4, COX5A, COX15, NBAS, RPL34,
NOL11, ACTB, NUP98, AAMP, TMEM184A, NUMA1, PFN1, DDX21, RNF8, PARN, GLE1, EEF2KMT, CCDC174, NCKAP1, GTF3C4, RAD17, KANSL2, KATNB1, NSMCE2, OR5K2, CCND1, TSLIG3B, PPP1R15B, MRPL47, PSMD12,
SEPSECS, TOE1, BUD13, LRRC37A3, CNN2, PNN, EIF3F, GMPPB, MRM2, CFD, CHMP1A, PPA2, SMC5, NPAT, ARPC3, MRPL3, CDK2, OR1D2, TMEM242, EPN3, RPSA, ARPC4, FXN, NDUFB10, NBPF3,
SFSWAP, UTP25, FMC1-LUC7L2, POGZ, PTK2, H3C13, USP8, HAMP, PTCD1, TRMT61A, SMARCB1, CFAP20, ZW10, RPS21, KMT2D, CENPP, STRIP1, RNF14, ILK, NOM1, ATP5PB, MED20, GTF3C5, VPS51, RPL17-C18orf32,
EXOSC9, COG4, ORC1, RUMY2, DNAJC9, TUBB8, CTR9, NUP153, CEP192, BCAR1, CDK11A, ATP5MG, MRPL17, LCN10, PDPK1, NDUFB2, RRP15, COG7, POLR1G, UTP6, NPIPA1, MED28, METAP1, H2AC20, ATRIP,
MDM2, NDUFAF1, ZNG1C, LAMTOR4, CDC42, RNPS1, HSF1, EXOSC3, PPP1CA, CHMP4B, IYD, H2BC3, BAP1, POLR3D, HUS1, OXSM, LSM11, VPS16, E4F1, TSEN34, DDX19A, STAT5A, NDUFC2, MGAT1, RBM4,
CCDC78, TIMM22, TIMM29, SERBP1, ERCC3, ZNF217, BRCA1, RPS19BP1, OR10C1, TADA3, KRTAP10-9, PFDN5, NDUFS7, SNAP23, NPIPB6, COX4I1, SRP19, SRRT, RNASEH2A, USP39, CBX1, NOS1AP, YY1, RANBP2, SDHAF2,
CR1L, OGFR, EXOC7, VPS29, DDX1, PTAR1, SDC1, UQCC2, NOC2L, CFDP1, FOXRED1, WDR33, KDM2A, SDHC, POU5F1B, ZNF676, GTF2H2C, STN1, UFM1, USF2, MRPS18A, GSDMA, BARD1, DPH2, AASDHPPT,
DNTTIP2, GTPBP10, RBM42, DDX5, HMGCR, LSP1, ZNF317, OGDH, HSPE1-MOB4, MRPL19, RNASEH2C, ADAT3, MED29, DSN1, SUMO2, SLC35G6, DRAP1, COX19, GPI, BNIP1, PSTK, OR1J1, MTG1, DDX28, H2AC13,
DYNLL1, ZCCHC9, ACO2, RRP7A, ITGB7, PPRC1, MTRNR2L1, CACNB3, RPL41, UQCR10, VPS37C, SRRM2, GYS1, MTCH2, CHTF18, EWSR1, GOLGA6L1, COG1, MTERF4, PHF12, PRKRIP1, SLC4A5, GTF3C1, TMED8, ETFB,
OR7D4, MIPEP, DARS2, PGAM1, CAP1, USP10, WDR46, NUDCD3, ZBTB17, OVOL2, NDUFAF7, USP17L5, SRPRA, INTS2, WBP1L, SEC16A, TPR, CDCA3, GPX4, OGFOD1, H2AC12, COX11, DIDO1, GAK, GOLGA6L6,
RNF40, FDPS, TXNDC17, CAMLG, COA6, SLC16A5, NAA25, SLC25A10, RTF1, NOLC1, WDR83, NAA35, DNLZ, PDE4DIP, STRN, DHX9, EIF2B5, MRPL9, RINT1, SET, PGD, KLHL11, RPL30, PXN, PFDN4,
TRMT10C, INTS8, ANKS6, CHMP7, WDR25, HECTD1, MRPS31, MEN1, ARMC6, LINC03124, NFKBIE, DCTN1, OR2T3, WDR48, NFYB, CYS1, HAX1, MYADM, ZNF442, NDUFS3, FRG2C, MRPS9, YJEFN3, SRSF10, CUL7,
NUMBL, SEPHS2, GABPA, SKP2, CYFIP1, CEP85, ZNF236, CXXC1, UNC45A, NIPBL, NDUFB5, NUP107, BDP1, ZNF692, NPHS1, FAM32A, PSG8, NPEPPS, NDUFA6, LCMT1, ZC3H3, NDUFA9, MRPL37, COG2, XRN1,
APOC1, TIMM23, ATP5F1A, ALG8, RSRC2, NARS2, PPIH, UBE2C, DIMT1, TUBA3D, PPP2R3C, MRPS18C, LRWD1, PPAT, SAMM50, CPOX, PPP4R2, DDX59, CEP152, ANKRD11, NELFE, LRRC37B, CLASRP, OR4N2, CTC1,
KCNC3, RNF4, SLC1A5, DSCC1, EP300, CENPE, SGPP1, TGFB1I1, CWF19L2, SDAD1, PPIA, DHODH, PALB2, LIG3, WARS2, DOLPP1, ZFP90, EGLN2, CHGA, MRPL50, AURKAIP1, WRAP73, SLC25A25, FIS1, NBEAL1,
MRPS2, NOA1, SREK1, ZNF687, BHMT2, CTU1, RANBP1, ARGLU1, PIK3R4, PRDM10, MRM3, KDSR, ACTR1B, SCAF1, SARNP, SMARCA4, ZFP69B, LAMTOR3, C1QBP, TAF12, MOG, CWC27, ARRB1, VPS45, DDX46,
SSBP3, ERAL1, DCTN4, TBCE, DSCR4, MANF, MRPL40, MRPS28, OR4F21, ODAD1, USP37, TNNT1, TUBGCP6, NDUFV1, PRR5-ARHGAP8, GUCA2A, MRPL22, CHLSN, PRSS50, YAE1, PDE12, CCDC59, CCDC144NL, SDHA, ATP6V1H,
GATC, CTPS1, CENPS, SLX9, SDHB, CFL1, GMNN, HAPLN2, PTDSS1, AAAS, SUPT4H1, HCRTR1, ATP1B3, UPF3A, H2AC6, BTBD9, TRIP6, PMVK, MRPL24, ABHD11, SEC63, USH1G, PC, ANAPC10, RPUSD4,
ZNF763, PNO1, SSB, MRPL51, SLC39A5, CCDC137, UBR5, RNF20, RHOQ, ANKRD36, SMAGP, MTRNR2L8, MCAT, PPAN-P2RY11, PLEKHN1, KRTAP19-3, RPUSD3, SPDYE2, EXOC5, RRAS2, ELMO2, KRTAP9-4, C19orf12, MEPE, PPM1E,
RARRES2, TOR2A, SLC35B2, GTF2H2, OR8A1, CCDC106, IFT70A, MRPS17, ATXN7L3, JMJD6, NDUFAF5, CEP68, C19orf25, C1D, ATF5, ATP5PF, SLC25A19, MICOS10, NMNAT1, REXO2, ALYREF, IMPDH2, ZNF14, NAF1, LAMTOR2,
CYP4F11, RPS27, SPRR2G, RPAP3, SYT5, GOT2, NSL1, FRG2, CDC42SE1, VPS72, DDX19B, LIG1, CCND2, ZSCAN20, CLDND1, SPCS3, PGPEP1, RBSN, PIGB, GABPB1, CSNK1A1, ZNF155, ACLY, PRAMEF17, EMC4,
MED10, CEP135, SRF, OR2T5, TMEM165, CCP110, HOXD13, RPL7L1, PISD, DLST, ATP5PO, ZNF254, NBPF15, DDX39B, DDX52, UBA5, ACTG1, DOCK6, RAB7A, CYB5B, HMGA1, CD2BP2, ACHE, COXFA4, CRACD,
STIMATE-MUSTN1, SLC35G3, DAXX, B3GNT3, BCL9, UNC50, MED1, FGFR1, ELOA3BP, MTRF1L, OR7A10, CHD1, ACTR5, IFNLR1, DPM2, TEFM, NFATC2IP, ATP6V0D1, TDP2, SLC38A7, EIF5B, OPA1, BHLHA15, ABT1, NDUFV2,
BRD8, TUBB3, ERVW-1, GLRX3, ICE1, CTBP2, ZDHHC17, OR8D1, ZMYND8, PSMF1, ST6GALNAC4, TTF1, MST1, PCDH1, PABPN1L, MRGPRE, HSD11B1L, UQCRQ, ECT2L, ZNF133, CEP97, DDX17, COQ7, MT1G, ZFC3H1,
BTF3L4, FKBP3, MZF1, XYLT2, GOLGA8K, MRPL30, USE1, FDX2, NPIPA5, THAP12, SRPRB, ARF1, BCAN, REV1, ZNHIT1, RAD1, UBE2J2, AHCYL1, NCOA4, MDM4, ZNF506, AIMP2, COG6, DPY19L2, COA3,
TMX2, LMAN2, RICTOR, ZNF169, PRAMEF5, INTS13, SEC61B, ELOC, SNRNP48, TRPV3, ARGFX, DHFR, H3C1, TREML2, DPH5, COQ2, ATP6V1D, MZT1, LTBP3, HS6ST1, PALM2AKAP2, H2AC8, BRPF1, CSDC2, MRPL48,
WDR89, LTB4R2, KANSL1
